Organism: Homo sapiens
Source: Enrichr library LINCS L1000 Chem Pert
Set type: genes differentially expressed after treatment with a drug or compound
Resource: https://clue.io/

Up-regulated or higher (31):
APBA1, ARHGAP35, ARIH1, BAIAP2, BIRC2, BMP10, C11orf71, C2, CAV1, CBLL1, CCDC59, CLDN15, COPZ2, CPN2, CROCC, CTSL, CYP4A11, CYP51A1, DCAF6, DMWD, EPOR, FFAR2, HOMER2, ITGA2B, NALF2,
PRCP, REEP4, SLC14A2, SMNDC1, TCERG1, THAP11

Down-regulated or lower (26):
- ADH5 (alcohol dehydrogenase 5 (class III), chi polypeptide)
- AMDHD2 (amidohydrolase domain containing 2)
- APOC4 (apolipoprotein C4)
- APPBP2 (amyloid beta precursor protein binding protein 2)
- ASGR2 (asialoglycoprotein receptor 2)
- ATP6V0E1 (ATPase H+ transporting V0 subunit e1)
- BBIP1 (BBSome interacting protein 1)
- BBS4 (Bardet-Biedl syndrome 4)
- BRCA2 (BRCA2 DNA repair associated)
- CARMIL1 (capping protein regulator and myosin 1 linker 1)
- CPNE6 (copine 6)
- CRB1 (crumbs cell polarity complex component 1)
- CRYZ (crystallin zeta)
- DDR2 (discoidin domain receptor tyrosine kinase 2)
- EBP (EBP cholestenol delta-isomerase)
- ESR1 (estrogen receptor 1)
- GYG2 (glycogenin 2)
- IGF2R (insulin like growth factor 2 receptor)
- IL6ST (interleukin 6 cytokine family signal transducer)
- NMT1 (N-myristoyltransferase 1)
- PTK2B (protein tyrosine kinase 2 beta)
- SNHG20 (small nucleolar RNA host gene 20)
- TMEM97 (transmembrane protein 97)
- ZNF821 (zinc finger protein 821)
- ZNF83 (zinc finger protein 83)
- ZWILCH (zwilch kinetochore protein)

Set: CPC020 A375 6H-mebendazole-10.0
